BRD-K77547509_3-cyclohexyl-6-{4-[3-(trifluoromethyl)phenyl]piperazin-1-yl}pyrimidine-2,4(1H,3H)-dione_MCF7_24.0_h_10.0_um
Homo sapiens, Harmonizome dataset LINCS L1000 CMAP Signatures of Differentially Expressed Genes for Small Molecules

Set type: small molecule perturbation
Association: gene-small molecule associations by differential expression of gene following small molecule perturbation
Measurement: gene expression by L1000 assay

Increased expression (58):
- ALB (albumin)
- HSPA2 (heat shock protein family A (Hsp70) member 2)
- CADM1 (cell adhesion molecule 1)
- ALDOB (aldolase, fructose-bisphosphate B)
- COL4A5 (collagen type IV alpha 5 chain)
- ENTPD1 (ectonucleoside triphosphate diphosphohydrolase 1)
- SPON2 (spondin 2)
- ECM1 (extracellular matrix protein 1)
- NIBAN1 (niban apoptosis regulator 1)
- FN1 (fibronectin 1)
- ORM1 (orosomucoid 1)
- RNF128 (ring finger protein 128)
- CPA3 (carboxypeptidase A3)
- MAOA (monoamine oxidase A)
- SCGB1D2 (secretoglobin family 1D member 2)
- ITGA5 (integrin subunit alpha 5)
- HHEX (hematopoietically expressed homeobox)
- RGS1 (regulator of G protein signaling 1)
- PLVAP (plasmalemma vesicle associated protein)
- PPBP (pro-platelet basic protein)
- PBX3 (PBX homeobox 3)
- MS4A3 (membrane spanning 4-domains A3)
- SAT1 (spermidine/spermine N1-acetyltransferase 1)
- CLEC2B (C-type lectin domain family 2 member B)
- STC1 (stanniocalcin 1)
- CALR (calreticulin)
- KLK5 (kallikrein related peptidase 5)
- BEX1 (brain expressed X-linked 1)
- NRGN (neurogranin)
- ANPEP (alanyl aminopeptidase, membrane)
- KRT23 (keratin 23)
- TMEM158 (transmembrane protein 158)
- 1060P11.3
- FCGBP (Fc gamma binding protein)
- CA1 (carbonic anhydrase 1)
- XIST (X inactive specific transcript)
- PDIA3 (protein disulfide isomerase family A member 3)
- GPR37 (G protein-coupled receptor 37)
- IGF2BP3 (insulin like growth factor 2 mRNA binding protein 3)
- SCGB2A1 (secretoglobin family 2A member 1)
- CLC (Charcot-Leyden crystal galectin)
- PTGS1 (prostaglandin-endoperoxide synthase 1)
- LAPTM5 (lysosomal protein transmembrane 5)
- SPRY1 (sprouty RTK signaling antagonist 1)
- NELL2 (neural EGFL like 2)
- VEGFA (vascular endothelial growth factor A)
- CA2 (carbonic anhydrase 2)
- S100A8 (S100 calcium binding protein A8)
- RNASE1 (ribonuclease A family member 1, pancreatic)
- ENG (endoglin)
- MAN2A1 (mannosidase alpha class 2A member 1)
- ZFP36L2 (ZFP36 like 2 zinc finger CCCH-type)
- PRG2 (proteoglycan 2, pro eosinophil major basic protein)
- CHI3L1 (chitinase 3 like 1)
- SST (somatostatin)
- TIE1 (tyrosine kinase with immunoglobulin like and EGF like domains 1)
- TRD (T cell receptor delta locus)
- HSD17B2 (hydroxysteroid 17-beta dehydrogenase 2)

Decreased expression (148):
ABI1, ACBD3, ADI1, AGR2, ANXA3, APOD, APPBP2, ARPP19, ATF1, ATP6V1C1, BASP1, BST2, BTBD3, C6orf62, C7, C8orf33, CCL19, CD24, CDH3, CDK4, CDKN1B, CEACAM5, CHMP4A, CHPT1, CLU,
COCH, COL4A3, CP, CRISPLD2, CRYAB, CTTN, CXCL13, CYC1, CYP1B1, DCPH1, DLD, DMAC2L, DNAJB1, DYNLT3, DZIP1, EBNA1BP2, EED, EFEMP1, EGR3, EIF4B, ELOVL5, ERBB3, ETNK1, FOLR1, FOSB,
FXYD2, G0S2, G3BP2, GCH1, GET1, GGH, GGT1, GPRC5A, GPRC5B, GPX3, GTPBP8, HDGFL3, HNMT, HPRT1, IFRD2, IGF1, IMPDH2, KIF2C, KYNU, LACTB2, LGR4, LSM6, LXN, LYPLA1, MAPK1IP1L,
MARCKS, MATN2, MET, MGLL, MLF1, MMP10, MPZL1, MRPL19, MTDH, MTHFD2, MYO5C, NBN, NEBL, NEFH, NFIB, NPY1R, NR4A1, NRIP1, NUP98, OXR1, PAICS, PBK, PCYOX1, PEG10, PIK3R1,
PIP4K2C, PLCB4, POLR2K, PRPF4, PSMG1, PTGDS, PTGES, PTP4A2, RARRES1, RBKS, RBM3, RCHY1, S100A13, SAMD4A, SEMA3C, SGCE, SIK1, SLC16A7, SLC25A32, SLC25A4, SLC25A46, SLC27A2, SLC39A4, SPATA20, TBC1D16,
TCEAL4, TCIM, TFPI2, TGFBR2, TIMP4, TLE1, TM4SF1, TMEM106B, TMEM135, TOP2A, TSNAX, TSPAN13, TSPAN31, TSPYL5, TUBB2B, TXNDC9, UBE2V2, USP1, USP22, VPS28, YME1L1, YWHAZ, ZFAND1
